Organism: Homo sapiens
Source: Enrichr library RummaGEO DrugPerturbations 2025
Set type: genes differentially expressed after treatment with a drug or compound
Resource: https://rummageo.com/

Up-regulated or higher (908):
RNF24, BCR, STAT3, PTPRCAP, STAT5A, S100A6, RNF182, PLCL2, MXD4, SLC20A1, ZNF501, HJURP, TMEM106C, UAP1L1, ZMYND10, SIAH3, E2F3, MYL12A, COL14A1, ZNF595, SAMD4A, ST3GAL2, ANXA3, DCDC2B, CRISPLD2,
TPST2, ARHGEF12, STX1A, ERAP1, DAZL, TYROBP, PELI1, TEX11, SELENOM, ITGA7, IL4R, CTLA4, BICC1, H2BC21, TNR, RRM2, VAT1, GPRC5D, PNMA6E, SLC6A8, TKTL1, PLEKHG2, MAGEA12, NAP1L5, CALR,
TUBB, MKI67, MYO5C, NAV3, CMIP, CYLD, HTRA4, PGBD5, CCDC136, ELOA2, GLO1, DDX43, SLCO6A1, NAB2, DDIT4L, ZIC2, PRSS21, CSF1, NIBAN2, MS4A3, PABIR2, SLFN13, TIMP1, APOBEC3F, HELZ2,
USP2, SCRN1, H3-7, OPLAH, ANXA1, MED13L, CCL20, C16orf54, DYNLT3, ELF4, CR1, NKX6-3, HLTF, SH3BP5, HOXA9, FOXF2, APPL2, CCNA1, CDH24, SAGE1, CKB, TP63, CEACAM6, UNC13D, NID1,
NOMO2, DNAH8, S1PR3, DUSP9, STK17B, CDK15, IKZF1, SELENOK, PGM3, HSP90B1, ASAH1, SQSTM1, CCRL2, ELOVL4, TRERF1, ZDBF2, SYCP2L, EMILIN1, FANCI, GNAI1, TMEM216, SIPA1L2, IL2RG, TCEAL8, MAP7D2,
KSR1, KLRF1, TBXAS1, FSCN1, KYAT3, CHPF, CCDC169-SOHLH2, SMIM14, HIPK2, PPFIA1, CTBS, SLC12A4, PDE4B, USP11, PCLO, ACP2, MCM8, GPR32, GPR27, LGALS3, LRP12, SLC38A1, PECAM1, PAQR8, PLP2,
MEGF9, PER3, STXBP6, UBR4, BCAP29, TRANK1, ZFPM1, ALOX5AP, LZTS1, RUSC2, GPNMB, FMNL3, MAGEA2, PIWIL2, BNIP3L, TUBB4A, PSORS1C2, PRDM8, ABCA1, AAK1, ERLIN2, STAM, ERLEC1, MAGEB2, TOR1A,
MUSK, GSN, NEFH, LGALS1, C12orf57, SEC24D, TEX13D, PELI2, ASF1B, PROC, EVI5, PDIA4, PCDHA3, IFNGR2, ADORA2A, GPR84, DENND2D, APH1B, CD84, CDC45, RSPO4, THSD7A, YOD1, S100A10, CLSPN,
EEF1A2, HGSNAT, GAGE12F, APLP2, ADAMTSL4, ITGA6, CD37, ST3GAL6, MMP15, NDFIP2, CFLAR, RAB37, ANXA2, B4GALNT1, ZNF22, PPFIBP1, ANPEP, LRRC4, PTPRE, CALHM6, RHOC, BRCA1, IDS, HSPA2, ULK1,
CERS6, MAP3K8, MZB1, TEAD3, ZNF606, FAM219A, ZNF117, MTMR11, ZNF287, ATP2B4, N4BP2L1, CEP15, ATP6V1C2, TSPAN6, EDIL3, OGDHL, PPP1R14C, MACF1, RNASE3, KCNS1, SAXO6, ARL2BP, NHLRC3, DZIP1, ARHGEF39,
EP300, PLAAT5, CD93, CT45A10, ALPK3, TACC1, WNT7B, TRMT1L, ZNF761, MAGEC1, TSPAN5, RPP25, THBD, TSPYL6, ZNF648, FKBP6, NEURL1, ACTN2, NSMAF, GLS2, ZDHHC19, CD82, ARHGAP25, SORL1, IL1R1,
FAM111A, GATA1, EDEM2, HSD17B4, MYO1G, OLIG1, CD53, DCAF4L1, NPC1, OSTM1, SLC44A1, SWAP70, SORT1, SLC9D1, PRPSAP1, FUCA2, PLBD2, CD38, MTX3, IARS2, CYTH4, PCYT1A, ZFAND4, SDCBP, CD320,
FZD7, CREB5, ZNF112, IRS2, SELENON, RACGAP1, PPP1R27, KLHL31, CPXM1, GFPT1, RBM46, ARFGAP3, NOMO3, FGR, ADGRG5, ADAD2, SH2D3C, CORO2A, RHOXF2, FNDC3B, GPR85, BHLHE40, ZBTB16, GDI1, DDX60L,
SEC23B, DHRS9, UGGT1, CALU, ACSL1, DDX53, PLCG1, ECM1, AXIN2, TRIM60, FCER1G, PRAME, PDIA3, RUNX1, ZNF695, DMRTB1, E2F6, STAG3, ZNF829, ITGB7, VCAN, REDIC1, CT45A1, LRIF1, PARP15,
APOL1, ERMP1, IL23R, MX2, IRX6, TRIOBP, SRGN, NCOR2, ARID3B, PLEKHG4, ZNF701, CSGALNACT1, DNPEP, PLPPR3, BTLA, TMT1A, GPR176, BCOR, NDRG1, CCND1, ZNF285, CSF1R, KIF20B, TAF1L, RNASE2,
FAM114A1, C14orf119, GSR, TGIF1, GAGE12G, MMP9, KIAA0319, ASAP3, SLC6A20, HSF5, CDC42EP4, UBXN10, FBLN1, LFNG, MAPK3, BICDL1, PAQR6, LATS1, GLMP, BAIAP2, MPO, PITX1, RPS6KA5, PLXNB1, TRIM38,
CFAP43, PLAC8, UNC5C, NCSTN, HBEGF, LY6K, TOP3A, RPN2, SLITRK4, AHNAK, MMP14, MEIKIN, SLC2A8, CYBB, DIAPH1, RBMS1, SSX2B, BCL6B, AKR7A3, MAGEA2B, GALC, KRT18, GJA10, RAC2, SPTBN1,
ST7L, MMP28, SEPSECS, JUP, LAIR1, CD55, HACE1, CILP2, CCDC71L, COX8C, KLF10, IGSF10, SLC45A3, RMC1, CEBPE, CCDC9B, MT2A, PRR20G, PKNOX1, HSBP1L1, MRC2, NCF1, CIB2, TSKS, DOK4,
H1-0, DAD1, PPP2R2D, ATP7A, CLEC3B, IRAK2, GTSF1, CDH19, KLF11, SLC25A24, BOLA1, PDGFD, SERPINE1, XYLT1, ASAH2B, APOBEC3B, HRH4, FAM161A, FTH1, H6PD, CD44, SPATS1, PI4K2B, CCNYL1, ZNF75A,
IL17RA, JAG2, GATA2, CYP11A1, ATG9A, MAGEC2, PLEC, TM7SF2, MAGEA9B, PNMA5, KIFBP, CORO6, SIGLEC9, MAGEB1, RORA, MIA3, ACVR1B, CTAG2, TNFAIP6, SLC25A1, MYBPC3, IL18R1, ANKRD13D, ECE1, GPAT2,
DNASE2, PTX3, ARID5B, PAGE2B, LIN7A, ZCCHC24, PRKD2, CMTM1, EIF4E3, ERV3-1, PNPLA1, MSRB3, PLEKHM3, EGR1, FCGR2B, ZIM3, MYBPH, PASD1, PLD3, RMI1, HDAC11, SCUBE1, TDRD12, ADAM9, ZNF300,
SLF2, SEC16A, RBBP4, UPP1, COPA, APOC2, PPP1R3E, CEACAM5, NRIP3, USP37, ADD3, PRDX2, NRXN1, FADS2, CENPA, HEXB, GNA11, ORAI3, UXS1, EVI2B, FCGR2A, EPX, NUP210, CD59, INAVA,
PDK2, RAB7B, RCOR3, MAGEA3, APBB1IP, TSGA10, HPSE, TACSTD2, MYADM, PEDS1-UBE2V1, TTR, PSMD5, BCAS4, H2AJ, FCRL1, PIGS, CSAG1, ZNF229, NDEL1, HOXA10, PHLDA2, CHI3L1, LRTM2, COQ10A, TPD52L2,
DPEP3, NOMO1, WDR1, AGO1, GPD2, AGTRAP, PLAUR, FLOT1, CLU, GNS, TRIM59, MMP2, ST6GALNAC4, ACTG1, CAP1, SUCNR1, CFH, TNFAIP3, KDM5B, NKAPL, PRR23A, SPINT1, FAM3C, CANX, RBP4,
KLHDC7B, OAF, SSX1, TJP3, S100A11, FZD9, BTG1, ARK2N, GTF3C5, PGAP4, AMPD3, CPEB4, CEP170B, CLEC12A, KREMEN1, FAM9C, NXT2, GNE, TDRD6, TRIM47, CLEC5A, ELOVL3, FAM20B, BIN2, KLHL17,
DNAJC3, SPTAN1, ANKRD22, CDCA5, CRELD2, TSPYL4, IDH2, CXCL11, GPR158, UROC1, TRIB2, ERN1, GAGE13, MOV10, ZNF354A, CYP51A1, ADGRE1, RFLNB, DUSP10, SIRPB1, ATP13A2, UBE2F, ABCB4, FGFRL1, TDRD9,
LARGE2, ROBO3, KLF5, SLC27A2, SOS1, TCN1, ZNF154, MOV10L1, WDR91, ZNF738, SLC5A5, NEMP2, PIWIL4, TMEM185B, COCH, SESN3, ANXA5, CDH18, IL10RB, ZNF841, EGFL7, NAALADL1, HAL, B3GLCT, CACNA2D4,
ZBTB38, LAPTM5, UNCX, IQSEC1, IGSF8, FAM133A, XAGE1A, OTP, GPR25, TENT5A, CCND3, COL4A2, CACNA2D1, DHRS7, NBR1, ZNF506, SLC26A2, CDC6, SAMSN1, HORMAD1, PDIA6, HSPB7, GLUL, FKBP1B, SHTN1,
KIF24, RHEX, SSX3, CRYBG1, HDGFL1, BCAR1, DCAF4L2, RPL10L, MYO15B, ZIK1, LCP2, PPP1R16B, NAA11, CDKN3, OR8D1, GDPD5, RGCC, NR1I2, HSPG2, NTNG2, ITGAM, WWC3, ZNF502, GRIN2D, LIN28B,
FMN1, BRSK1, TMPRSS11F, FMR1NB, PEG10, CLSTN2, ANTXR2, PRELID2, ADRB2, CEP97, ADPRH, TP53I11, PDE9A, POTEF, JADE2, RAB3D, EEIG2, ADAD1, SMC1A, INPP5J, SPARC, HECA, NLRP7, EIF5A2, GM2A,
KIF1B, TMEM154, C3AR1, HVCN1, LONP1, CCNG2, PTK2, INPP5F, MAGEA1, USP4, GCNA, CCL5, BCL2L10, CRIP3, ITLN1, LPAR1, SQOR, TTC7B, ARHGAP21, TESK2, MSL3B, ANGPT1, QPCT, KCND2, AEBP1,
PTAFR, ATP2A3, GDA, TFAP2A, E2F8, CAV2, DYSF, NUP50, C11orf21, TDRKH, ABHD3, LGALS12, KL, CCR1, GABPB1, ZDHHC13, CELSR3, COX7B2, PRICKLE1, DOCK6, LRG1, DIP2C, ARHGEF40, GAPT, KDM7A,
GDF11, SERPINB2, SV2A, PRKCSH, CLDND1, IQGAP1, EPB41L5, S1PR5, ANXA8L1, ACOT2, SERINC2, ERGIC3, SAP25, NEBL, COL21A1, GBP5, BAG3, TMBIM1, UBE2T, SALL2, RHBDD2, CD68, MIMS2, GIPR, ANK1,
CXCR4, FSTL5, COPG1, HENMT1, KIR2DL3, RALB, RAB5B, GNB5, PKN3, NHLRC1, SERPINA1, UCHL1, MEIOB, ADAM8, EFNB2, UBB, CAV1, PLTP, TUBB2A, HDHD3, NFE2, STT3A, PAGE5, HSD3B7, WNT5B,
SMPDL3B, FPR2, PLEKHO1, TPM4, NR5A1, DUSP6, SDK2, GAGE12J, ALS2, EMP3, EXO5, FLNA, ADAMTS20, CD69, DCAF12L1, EDEM1, FAM135B, DSC3, ZNF772, GGNBP2, SASH3, SPC25, SH2D1A, RUNX2, NFE2L3,
CKAP4, MAEL, SPHK1, VIM, C11orf52, RAB13, ANKRD9, NEB, TM7SF3, NACC2, CCNDBP1, S100A9, LYRM1, YY2, CYP1B1, TMEM45B, AGXT, TEX13C, MYO18B, ID2, IL17RE, SPNS1, MAGEA4, SYNGR3, F11R,
TUBA3D, CREB3L2, GJB7, SLC67A1, LGALS3BP, ZNF274, AMY1C, RHOXF2B

Down-regulated or lower (711):
TTC7A, SRSF7, MTCL2, PIK3R5, FUT4, PDCD7, NIPSNAP1, PABPC4, DNAJC19, PRKCA, TOMM20, LINGO3, KIAA0930, DDX49, GALNT8, TIMM44, UBAP2L, FAM120A, CRACR2A, PDCD2, HDGF, TLN2, AARS1, ATP11A, PNO1,
PWP1, MAP4, UBQLN4, PDE3B, CDK20, PARP1, FAM216B, NUP93, METTL16, RPS8, MPHOSPH10, BATF, ABITRAM, GRPEL1, SET, ING5, FKBP1A, ZNF581, TNFRSF1B, SLC7A2, IL6R, GLRX3, NOL8, EXOSC8, CDK8,
YARS1, MRPL44, SMG7, ZNG1E, ZNG1A, VAMP8, RBM19, BCCIP, EEF1A1, KBTBD6, CNDP2, PKNOX2, SARS1, TRIM65, SLIRP, GRAMD1B, RRP1B, WARS1, XAB2, CNBP, POLR2D, FAM53B, THAP4, PDCD11, FNBP1,
RRP15, TGFBRAP1, TRAP1, GATAD2A, RCC2, PFDN1, STC2, UBE2N, RPS4X, NOP58, SORD, MAPKAP1, DUSP2, SRPRB, PSMG1, GLRX5, URB2, MYBBP1A, KLHL18, PBX2, PFAS, CSDE1, QTGAL, GTF3C4, USP36,
FLAD1, RAN, MATK, UTP20, ITPR1, RPF2, TERT, QRSL1, LDHB, MEF2C, SEPHS2, ABCD1, NUFIP2, FBXO41, BMP8B, MARS2, ANP32B, FAM78A, BMS1, TRAPPC9, TRIM28, TBC1D30, IQCE, POLH, EXOSC5,
ALDH1B1, XPO6, CAMKK2, ABCF3, TEX10, LARS2, SLC7A5, PMPCA, RRP12, AGPAT3, PRKCD, TANGO6, YBX1, SLC25A12, PTDSS2, TMEM242, IRF8, MSN, THRA, EIF4G1, ANO7, ECSIT, COA6, CCT7, ZNF629,
CD81, TIMM22, TRIM14, GTF2H3, DNAJA3, TSR3, FUBP1, BICD1, PSME3, LONP1, ANKFY1, REPIN1, DIP2B, EHMT1, KLHL3, DOP1B, NKAPD1, CNOT12, MAT2A, GDE1, RNF216, PTPN11, CNTF, DKC1, DNAJC17,
APH1A, BLTP2, RPTOR, STK10, SASH1, YWHAG, NSMF, RPL14, DPM2, CLTCL1, SFPQ, CCT5, RPL12, NAT10, SART3, PLA2G4E, ABT1, TTLL10, MRPL15, SSU72, ACOX3, TNFRSF1A, RIOX2, ANAPC1, ATXN10,
IMPDH2, DDX1, GEMIN7, TRAK1, AFF3, GPR78, FAM241A, NPR2, SNRNP200, CHCHD3, SPECC1, MRPL12, NFATC1, SUPT16H, UQCRFS1, EIF3B, TIMCC, ANKLE1, AHRR, TARDBP, SDAD1, POLR1B, APP, IDH3B, SETDB1,
STX8, UBIAD1, TBC1D14, PHGDH, DEAF1, ADO, ZNF706, PSPH, LDHA, DNAJC11, FARSB, IMP4, BCLAF1, FAM216A, SELENOI, C8orf33, ADGRA3, SCD, DHX15, TACR1, RTCB, PPA1, SLC29A1, CSF2RB, DUSP3,
INSR, YY1, LDAH, PRTN3, PES1, PALB2, DDX19A, RNF41, CUX1, TNS1, MRPL46, ANKRD11, ZNRF3, NIP7, KCTD12, NCS1, MKKS, CPSF4, TMEM203, IPO4, GLG1, LARP1, ZNF598, RNASE12, PPP1R8,
ZFP36L2, PLD6, ZNF707, NPM1, TNPO2, CDKAL1, PIP4K2B, HMGN1, CUTC, DCTD, PATZ1, TBL3, ABR, MRPS7, CIMIP2B, POM121, DDX56, EIF3C, PSME2, DHX37, PTPRN2, DDX41, MDN1, LYST, UBE2G2,
CHD4, CXCR2, BTBD2, RPE, PNLIPRP1, SLC43A1, ASB13, PITRM1, ADAT2, USP32, GPHN, EXOC3, RPS27A, NUP214, TYW1, RPS6KA1, EPB41L3, ENTPD6, RPL9, DNTTIP2, CLYBL, AGGF1, GRWD1, BAG1, TULP4,
G3BP1, ZMYM3, RRP8, SLC25A4, QTRT2, EOLA1, HDAC4, ARPC5L, SMARCA4, TFAP4, ZNF169, SYMPK, RPL3, SRP68, NOB1, NCBP2AS2, PEBP1, ZDHHC3, POLRMT, BIRC5, HNRNPU, TIMM50, GRAMD4, TASL, CIPC,
SLC25A19, ZNHIT6, TSFM, PURB, PRKAR2A, PIGY, FOXP2, NOPCHAP1, NOP16, ZBTB24, DPH7, URM1, APOL6, ISG20L2, KCTD3, FAHD1, POLR1E, CDCA7, TSEN54, DIAPH2, METTL15, BCAT2, VPS13B, EIF5AL1, GNPDA1,
DLX1, AK6, DYRK2, RAD23B, DDX46, PPAN-P2RY11, DHX35, MKNK2, ERAL1, RABL3, PSMG3, PFKP, SLC39A11, POLR1D, AKAP1, SIDT2, MRPL10, TDP1, SRSF2, AK2, STARD7, URB1, DCTN1, GEMIN6, SOD2,
COL9A1, PIK3R4, PHB1, DNAAF2, PHB2, UNC93B1, P2RY6, WRN, ZC3H15, PTMA, ANKRD33B, FOXP1, VPS26B, DEXI, PRKAR1B, MARS1, KDM2B, DDI2, MYC, ANP32A, PRKAG1, TOMM5, EIF2B5, RRS1, SLC7A8,
KATNAL2, CACNA2D3, NOM1, PLIN4, CIAO1, NUDT3, TFB2M, UBE2V2, UTP4, PKD1, RCC1, RAB7A, MFN2, NOLC1, MANEAL, DDX24, RBM6, DUSP7, GGA2, CHCHD4, PGAM5, SYNCRIP, TSR1, PAAF1, DHX33,
CCT3, WDFY4, GEMIN5, MEF2D, MTHFD1L, COMMD9, EPHA1, DNPEP, SRRD, ZNF516, ZMAT2, GTF3C1, RREB1, POLR3H, UNG, DNAAF5, UQCC1, IFRD2, DPYD, NPRL3, HSPD1, TSNARE1, TTLL12, HSP90AB1, SLC38A5,
COQ3, ETFA, NFYA, DHX9, REXO4, METTL26, CIAO2A, GEMIN4, CELSR1, PTRH2, SFMBT2, DDN, COX10, EXOC4, MYZAP, BLMH, RUVBL1, POLR1A, PYURF, MYO10, L3MBTL2, ENO1, SAMHD1, PDPR, BTK,
APEX1, SFSWAP, SLC20A2, PLAGL2, PEX10, SERPINB6, AKAP13, PSMD6, TADA1, GOT2, MTMR14, NRROS, CLNS1A, ERCC2, METAP1D, CRLS1, MRM2, DCUN1D5, FRMD4A, PACRGL, EEF1B2, CALM2, FASTKD2, TMEM183A, ZNG1B,
DENND1A, FRAT2, CPSF6, NR2F2, IPO5, DNAJC5, MRTO4, RRP7A, JMY, GPATCH4, C9orf78, VDAC1, SAMM50, MRPL3, GAPDH, SHANK1, C6orf120, SLC39A14, SPPL2A, SPIDR, AIF1, HOOK2, CCNY, GRID1, CCDC125,
EBNA1BP2, ARHGAP35, SF3A3, ZBED3, LYAR, TBCD, TIMM21, ERICH1, PTCH1, KDM1A, WDR43, SHLD2, UTP18, PPARGC1B, PPIF, HGH1, GTPBP4, YBX3, EIF2AK4, SLC1A5, ASH1L, RDH13, METTL2B, TFB1M, MYCBP2,
RIDA, TRAPPC3, THAP11, SH3BP2, ARID1B, SERBP1, GMDS, COL23A1, LRP5, TSHZ1, FAM204A, PSMD8, ERH, ELAC2, OGA, PPIH, ADAR, FLVCR1, NME1, HEATR1, PRMT1, MEMO1, SMARCC1, TWNK, MIX23,
SUPV3L1, TOMM22, GRB2, WWP2, TMEM120B, ESS2, PKP4, TMEM186, SMYD5, MRPL17, MRPL9, CDK4, KCNN2, ZBED4, PPY, RBM39, HNRNPC, RBM3, CLPX, XPO5, BFAR, GPT2, VAC14, ICOSLG, FITM2,
MBTD1, KLK11, ASS1, SUV39H1, SLC2A1, ZNFX1, SLC16A1, RWDD2B, ADISSP, CTIF, EIF2AK1, SLC36A1, BTN3A3, VAV2, PFKM, DDX28, MED24, ARHGAP17, ZKSCAN1, RPL22L1, DDX51, RNF187, TBC1D22A, POGK, MFHAS1,
B3GALNT2, RBMX, WDFY2, CYFIP1, GARS1, TRIM25, C1QBP, TAF4B, MLST8, CILK1, PA2G4, PYCR3, HPDL, NPM3, HADHB, DHX30, RANBP6, DIS3L2, MKRN3, NDUFA9, CTCF, CSTA, BLCAP, SRSF3, PARD3,
UQCC4, EIF2B4, WWOX, HERC2, PPRC1, C15orf40, TMEM43, NUP42, COPS7B, CSNK1G1, ABL1, GSPT1, SHMT2, PSKH1, AEN, NR1D2, DHODH, AGO2, VIT, UCK2, YWHAE, DESI2, CCR2, STK24, RPL15,
RASSF4, WDR3, SRCAP, CLSTN1, NOP14, KDM3B, LGR4, NAA20, RBM28, GUCA1B, COLGALT1

Gene set: GSE240439 1 V 2 DECITABINE HUMAN
Study: GSE240439
